Organism: Homo sapiens
Source: Enrichr library Sciplex Drug Perturbation Signatures 2025
Set type: genes differentially expressed after treatment with a drug or compound
Resource: https://jaspar.elixir.no/

Up-regulated or higher (499):
ZNF518A, MAPK8, FANCA, ARHGDIA, ST3GAL1, ARID1A, TUT4, WDFY1, ARL6IP5, PHKB, PSMD12, QKI, TASOR2, MUSK, RHAG, SRBD1, RNASEH2A, MAML3, XXYLT1, FSCN1, SLC25A21, NUDCD3, BTBD9, STXBP5, MYO9A,
ADAMTS14, KAT2B, ZC3H6, TBC1D32, SRPK1, SLC44A5, RPLP1, PIK3CB, TTBK2, LSG1, LNPK, KMT2C, ACTN4, NSMCE2, SEC62, LRBA, FAF1, PARD3B, STMN1, POFUT3, CCNT2, HIC2, CCDC91, PLEKHB2, CLSTN1,
PMS1, ADGRV1, DCUN1D4, CLIP2, MAP3K5, IPO4, ZNF106, PICALM, MECP2, CPOX, SLC25A12, TFDP2, BDP1, PTK2, USP21, PEX7, WDR59, LARS1, NUP205, SFSWAP, IRF2BPL, ZNF451, AMBRA1, PALS2, IFNAR1,
RBM41, TRPS1, S100PBP, WEE1, MAP3K20, NDUFAF2, TNRC18, TRMT1L, DTL, SRRM2, SEPTIN11, CDK13, PCBD2, CUTA, PCSK6, LRRC8B, TRIM66, FANCI, MACROD2, HSP90B1, PRPF40A, SMC4, PARP1, H4C8, GLO1,
LAMP2, PPIP5K2, RUNX1, SUGP2, MRPS18A, GPR158, EXPH5, HSPD1, MDN1, SQLE, RPL31, RESF1, MCTS1, ANK1, COP1, MICAL3, NFE2L2, ANKRD11, MTHFD1, PRR11, RPS24, TBC1D22A, LPGAT1, OGA, RHCE,
SLC25A15, FAM222B, ITPK1, CCND3, LRIF1, ATP11B, TNIK, AZIN2, SECISBP2L, SYAP1, DOCK8, TTC1, THRAP3, TNPO2, PIK3C2A, KDM3B, STAT5B, UBR2, CLIC1, SETDB1, EIF4G3, ZC3HAV1, PIGN, CDK5RAP2, SMC6,
PCED1B, SQSTM1, POLR1D, CMSS1, COG5, ARHGAP12, ICE1, CMC4, SUFU, FBXW11, TOB2, SMIM14, RAB7A, ZBTB20, NEDD4, ARMC10, MED15, SHTN1, KDM2B, ECE1, ANKRD10, EPRS1, TRAF3, KMT2A, HYOU1,
SRRT, DNAJC7, POMGNT1, AARS1, HBG2, DCAF7, SNRNP200, BST2, SMARCC2, KAT6B, THADA, NOL8, HLCS, NUP188, STK40, EEFSEC, AK1, KLHL23, IMMP2L, AIG1, GOLGA1, DEPDC1B, PPP6R2, TARS1, ZCCHC7,
EVI5, BCR, RTN4, CCNY, H2AC6, KIF13A, CDC42BPA, SLC33A1, MTHFD1L, AMMECR1, KNL1, MRTO4, FLNA, NCAPG2, NDFIP1, LSM8, PA2G4, CEBPZ, SGPP1, UBE3C, SND1, KLHL22, TMEM123, TAB3, SLC43A3,
EIPR1, RCC1, FUCA2, PPP2R5C, RCSD1, SLC38A5, VMP1, XPNPEP3, ELP4, SSH1, TESC, CHD7, ROBO2, MTPN, DOCK11, ACER3, WDR62, RAB31, TANGO2, GAB2, PRRC2C, ABL1, TRIM33, CTPS1, UBXN7,
GPHN, CAMSAP1, CHCHD2, IQSEC2, KIF1B, AP3M1, PPHLN1, ATG10, YWHAZ, VPS13A, EXOC6, DTNBP1, LARP1B, METTL15, RNFT2, FANCL, CBFA2T3, NUSAP1, STAU2, GLG1, MRPL40, RABGAP1L, TMEM67, SLC9D1, BUD31,
OPA3, GPANK1, GON4L, WDR45, ACSM3, RPS2, PRKX, KLF6, AUNIP, KIAA0319L, DMWD, AGO1, NR3C1, SUCLG2, FUS, PUS7, SERPINB1, RFX3, RPS21, SIK2, CHTF8, XPO5, VBP1, AKR1A1, GNA12,
NAA25, TRMU, RFC3, RNF41, MRPS34, PEX14, COQ4, U2SURP, ARL5A, SP3, GOLM2, ZNF586, PHF19, FBXW2, GAK, DHDDS, TAF2, KLF9, NCOA1, CALN1, CMC1, ARID4B, KATNBL1, ZNF770, CHD9,
PCCA, DOCK2, MAPKAP1, PTH2R, SREK1IP1, CSMD1, AK2, ZNF618, SMURF2, NUP153, MBOAT2, ABCC3, NEU3, KIF3A, GBE1, GPD2, PPIB, VTI1A, STRBP, PCMT1, RAD51B, POLR2L, GLCCI1, MYO3B, RBM6,
DOCK7, SCD, PRKD2, PIAS1, SNX8, FAM3A, CFAP20DC, LONP2, CNOT6L, SEC16A, LNX1, HBG1, GSE1, SLC25A2, XRRA1, SCMH1, RPS11, PTP4A2, GALE, VWDE, FARS2, PDLIM7, USP45, EIF2AK4, ANO10,
ARID1B, NOC2L, RAN, RAPGEF1, PIGK, UFD1, PHYKPL, STRN3, GMDS, DNAJC9, GAPDH, NPLOC4, KCNH2, RLF, NDRG3, GAN, REPS1, TIMCC, UQCC1, ESRRB, TOP2A, SLC1A5, CCDC18, ZNF397, SNRPA,
NECTIN2, PFKFB4, ITCH, PRR12, RCOR1, ERC2, SPTBN1, SFTPA2, RPL7A, GPS2, MAPK6, ASPH, XIAP, SIMC1, FAM91A1, EIF3A, XPO1, TET2, SEC31A, LMO4, F8, ARHGAP21, NFE2L3, ZNF431, SIPA1L3,
TCF19, ATAD2, RAP1GDS1, RPLP2, NCOA3, CEP350, FBXO22, KEL, BRCA1, PHF12, PSMD14, USP3, HDAC3, TAOK1, MLXIP, ARFGEF1, UBR5, BAG4, BRAF, HDAC2, SLC25A25, NDUFA1, KBTBD2, CEP192, TNRC6B,
RAB10, ADAR, TADA3, JMJD1C, DPP9, MAP2K5, NBEAL1, THOC2, GOSR1, PPFIA1, ASPM, PSMD1, ELL2, GRB2, HDLBP, HIP1, CFAP161, ARHGAP6, PAN3, SLC30A9, COPG2, RERE, NCAM2, RPS16, ARCN1,
ABCB10, LOC112694756, ACBD6, IGF2BP3, CENPF, SLC25A17, CD99L2, MBD5, BCOR, BLVRB, NLK, POM121, MPG, TXNDC12, ZEB2, AFDN, SLC7A5, MSH3, RNF11, RAI14, HNRNPA1, PRKDC, DIP2B, CRLF3

Down-regulated or lower (498):
ABI1 ACIN1 ACLY ACSS2 ACVR1 ADD1 ADD3 ADGRE2 ADGRE5 ADSS2 AFF1 AFF4 AFG2A AGL AKAP9 ANK3 ANKRD12 ANKRD17 AP2M1 AP3B1 ARFGEF2 ARHGAP11B ARHGAP15 ARHGAP5 ARID2
ARIH1 ARRB1 ASF1B ASH1L ATF7IP2 ATG13 ATG4B ATL2 ATP11A ATP1B3 ATP2A2 ATP5F1C ATP6V0A1 BAZ1A BBX BCAS3 BCAT1 BHLHE40 BMPR1A BMPR2 BRIP1 BZW2 CA8 CAMK2G CANX
CAPRIN1 CCDC137 CCSER2 CD2AP CDC14A CDC73 CDH12 CDK17 CDKAL1 CENPC CENPP CEP85 CERS6 CERT1 CHFR CISD1 CLASP2 CLIC4 CLINT1 CLTC CNOT10 CNST COA7 COMMD10 COPB1
CR1L CREB3L2 CREM CRK CRKL CRPPA CTBP2 CTNNA1 CUL2 CXXC5 DAAM1 DCAF10 DCAF6 DEK DENND4A DFFA DHCR24 DHX36 DLG1 DLG5 DLGAP3 DLK1 DMD DNAAF9 DNAJC1
DNAJC2 DNASE1 DNM1L DNMT1 DSG2 DSTYK DYRK1A E2F3 ECPAS EEA1 EFCAB14 EGLN1 EIF2S2 EIF3H EIF4B EPB41 EPM2AIP1 EPS15 ERCC3 ETF1 EXOC4 EYA3 EZH1 EZH2 F2RL3
FAM117A FAM135A FAM13A FANCC FAR1 FASN FBXL13 FBXL17 FBXL20 FBXO28 FBXO5 FDPS FHIT FKBP8 FNDC3B FOXK2 FTL FYB1 G3BP1 GAB3 GABRE GALNT10 GARRE1 GATA1 GATD1
GIGYF2 GINS4 GLUL GNGT1 GNPTAB GOT2 GPATCH8 GPBP1 GPBP1L1 GPCPD1 GPN3 GRIN2D GSK3B GSPT1 GSR GYPE HADHA HBS1L HEATR5B HERC4 HIBADH HIVEP1 HMGCS1 HNRNPF HNRNPUL1
HYCC1 IGF2BP1 IGF2BP2 IPMK IPO9 JMJD6 KANSL1 KCTD20 KDELR1 KDM1B KDM2A KDM5A KDM5C KIF14 KIF21A KLHDC10 KRT19 KRT8 KTN1 LARP1 LARP4B LDLRAD3 LIMS1 LIN28B LMNA
LRP8 LRRC41 LRRFIP1 LTBP1 LYRM7 MACC1 MACF1 MAGI3 MAML2 MAN1A1 MAN2A1 MAP1B MAP3K14 MAP4K3 MAPK1 MAPRE2 MARK3 MAST4 MBNL1 MCAM MDM2 MED12 MED13 MED13L MED14
MEIS2 MFSD11 MINDY2 MKLN1 MPHOSPH8 MROH1 MRPS27 MTCL2 MTM1 MVD MYB MYH9 MYLIP MYO16 MYO18B MYO19 MYO6 MYO9B MYSM1 NALF1 NAP1L1 NAP1L4 NASP NBAS NCALD
NCAPD2 NCKAP1 NCOA4 NCOR1 NDE1 NDUFA10 NEK1 NEK7 NFATC3 NFX1 NNT NOL11 NOL9 NRDC NSD3 NSRP1 NUCKS1 NUP210 NUP214 NUP98 NVL OGT OLA1 OSBPL9 P2RX1
P4HB PABPC1 PAFAH1B2 PANK3 PARK7 PDCD6IP PDE3B PDE8A PDIA3 PDLIM5 PDPK1 PDS5A PDSS1 PFKFB3 PHF20 PI4KA PIAS2 PIP4K2A PKM PKP4 PLD3 PLIN3 PLOD1 PMEPA1 PML
PMPCA POM121C PPIL2 PPM1H PPP1CA PPP2R5A PPP3CC PPP5C PPP6R3 PRDM10 PRKAR2B PRKCA PRRC2B PSMA5 PSME4 PSPC1 PTPN2 PTPN7 PTPRA PTPRB PTPRS PUM1 PUM2 QRICH1 RAB11FIP1
RAB28 RAB8B RANBP9 RARS1 RB1CC1 RBBP4 RBBP5 RBL2 RBM14-RBM4 RBM15 RBM19 RELN REV3L RFC2 RHEB RICTOR RINT1 RIPK1 RIPOR3 RNF111 RNF115 RNF149 RNGTT ROCK1 RPL10A
RPL11 RPL15 RPL19 RPL30 RPL5 RPL7 RPS15 RPS18 RPS19 RPS3 RPS6KC1 RPSA RRAS2 RRBP1 RREB1 RRP1B RSBN1L RSF1 RSU1 RTF1 RTF2 RTL10 RTN3 SACK1A SCAF4
SCFD2 SCN9A SDHB SEC11A SEH1L SENP5 SERF2 SESN1 SETD5 SFPQ SFXN5 SHLD2 SIK3 SLA2 SLC10A7 SLC2A13 SLC2A3 SLC35D1 SLC6A6 SLC71A2 SLMAP SMC5 SMCHD1 SMG1 SMG5
SMYD3 SNRPD2 SNX29 SNX6 SNX9 SOX6 SPATS2 SPTLC1 SRGN SRSF4 SSBP3 SSR1 ST3GAL3 ST6GAL1 ST8SIA6 STAT5A STXBP1 SUMF2 SUSD1 SUZ12 SYMPK TBL1XR1 TCF25 TCP1 TELO2
TEX2 TIMM23B TIMP1 TMCC1 TMEM120B TMEM135 TMEM161B TMEM209 TMEM245 TMEM50A TMEM59 TMOD3 TNIP1 TOP3A TOPBP1 TOR1AIP2 TPT1 TPX2 TRAPPC10 TRAPPC8 TRIM44 TRIM56 TRPC4AP TSLIG1 TTC7B
TUG1 TYK2 UBA2 UBAC1 UBAC2 UBAP2 UBE2D2 UBE2E1 UBE2Z UBP1 UBR1 UBR3 UBR4 UCK2 UNC13D UPF1 UROD USP15 USP32 USP33 USP47 USP48 USP6NL UTP4 VAC14
VCL VCP VIRMA WASL WDR26 WDR44 WSB1 WTAP WWOX XKR3 XRCC6 ZBTB35 ZBTB44 ZC3HC1 ZFAND3 ZFC3H1 ZFYVE28 ZFYVE9 ZMYM4 ZNF292 ZNF367 ZNF83 ZZEF1

Gene set: K562 RG108 100NM 24H
